Organism: Mus musculus
Source: Enrichr library Drug Perturbations from GEO
Set type: genes differentially expressed after treatment with a drug or compound
Resource: http://www.ncbi.nlm.nih.gov/geo/

Up-regulated or higher (304):
Cdh22, Col4a1, Il1rn, C1qtnf3, Clec7a, Adgre1, Tfec, Iglv1, Igf1, Igkv6-14, Marcksl1, Coxfa4l3, Jchain, Loxl1, D17H6S56E-5, Phlda3, Igha, Ltbp2, Rasl11a, Cdca8, Ctsd, Mt2, Sprr1a, Mmp2, Tlr8,
Rgs1, Scd1, Csf2rb2, Itgae, Thbs4, Timp1, Fabp5, Igkv19-93, Gja1, Tk1, Fmod, Fcgr3, Pcdhb9, Itm2a, Ctss, Fam167b, Bcl6b, Stra6l, Trem2, Wfdc21, Igkv6-23, Pld3, Ighg, Adamts2, Wfdc17,
Naglu, Ctsk, Shisa4, Col6a3, Gna15, Mdk, Pycr1, Ndnf, LOC100504837, Vcpkmt, Ctsh, Ccna2, Igkv12-46, Lgals3bp, Ccn4, Hmox1, Slamf7, Mfap5, Ighv1-72, Rcan1, Ptgs1, Gdf10, Zranb3, Hspa1b, Espl1,
Aadac, Tgm1, Myo5a, Pkib, Cd200r4, Fxyd4, Gas2l3, C1qa, Nnat, Cdk1, E2f7, Ighm, Sorcs2, C1qtnf6, Crlf1, Scn3b, Sfrp1, Lamb3, Ckap2, Mmp12, Frem1, Prg2, Adamts1, Stbd1, Itgb6,
Igkv6-25, Igkv9-120, Thbs1, Snx7, Arf5, Igfbp2, Cd68, Adamtsl2, Phex, Lrg1, S100a14, Kif20a, Hexb, Prnd, Dpt, Ereg, Mcoln3, Cdkn1a, Spp1, Lhfpl2, Lcn2, Gatm, Cybb, Gusb, Tbxas1,
Eda2r, Col5a1, LOC433053, Ctsz, Tmem252, Igkv4-72, Hspa1a, Slamf9, C3ar1, Mfap4, Gdf15, Mapk13, Lgmn, Plekhf1, Ms4a7, 3830403N18Rik, Lama1, Nek6, Irx1, Krtap17-1, Pbk, Mmp13, Arfgef3, BC018473, Pmepa1,
Lilrb4a, Egr2, Atp8b1, Cd207, Tmem132c, Igkv6-20, Gpnmb, Top2a, Clec5a, Igkv15-103, Lrp12, Zmat3, Socs3, Clu, S100g, Slc26a4, Kpna2, Tnfaip8l1, Fstl1, Gp2, Mettl21e, Mest, Mpeg1, Igkv8-30, Lipa,
Igkv4-55, Ect2, Mfsd12, Rrm2, Hsph1, C1qb, Brinp1, Pex14, Vnn1, Nts, Acp5, Il6, Tubb2b, Cpxm1, Basp1, Cers3, Nrcam, Col1a1, Ankrd37, Cideb, H2ac23, Lrp2, C1qc, Msr1, Clec11a,
Ccl6, Fcrl2, Loxl2, Ccl9, Veph1, Cdc20, Ube2c, Ncapg2, Cxcl10, 6030422H21Rik, Tfpi2, Tnc, Pik3r3, Psrc1, Asf1b, Col5a2, Cxcl16, Cd276, Procr, Apold1, Saa3, Gpr176, F7, Sfn, Atp6v0d2,
Nuf2, Itga7, Clec4n, Arid5a, Olr1, Mal, Ccnb2, Kng1, Mmp19, Colec12, AF251705, Tc2n, Areg, Mybpc2, Grin2c, Ighg3, Bhlhe22, Pth1r, Serpinh1, Itgax, P2ry2, C2, Kdelr3, Klhdc8a, Bst1,
Ccng1, Col6a2, Glrx, Fscn1, Cilp, LOC100504898, Ms4a6d, Sptssb, Arhgap11a, Rnf128, Eln, Cd200r1, Clec4a2, Ccl12, Fn1, C4b, Cmtm3, Tex52, Slc37a2, Hdc, Phlda1, Col1a2, Ptgs2, Mmp14, Mki67,
Col3a1, Cd177, Dnajb1, Birc5, Cd83, Ildr2, Serinc2, Prc1, Cd86, Aspn, Ooep, Ppic, Rec8, Mafb, Aif1, Ighg1, Apoe, Cxcl13, Hacd1, Slc15a3, Nrep, Slc39a2, Ccl8, Col4a2, Ccr5,
Mfsd2a, Ccdc80, Slc7a8, Crabp1

Down-regulated or lower (296):
2010109K09Rik, 2310050P20Rik, 2410004I01Rik, 2410022M11Rik, 2610027H17Rik, 2700079J08Rik, 2900019E01Rik, 4432414F05Rik, 4833423F13Rik, 4833428M15Rik, 4930588G05Rik, 5031426D15Rik, 5330406M23Rik, 5430402E10Rik, 5730409N24Rik, 5730411F24Rik, 5830411K21RIK, 5830453J16Rik, 5930430O07Rik, 6030451C04Rik, 6030487A22Rik, 6330417A16Rik, 6720418B01Rik, 8030497I03Rik, 9030425L15Rik,
9130009I01Rik, 9130015G15Rik, 9230110I02Rik, 9330161A08RIK, 9430081I23Rik, 9530006C21Rik, 9630050E16Rik, A130004G11Rik, A130038J17Rik, A130071D04Rik, A230055J12RIK, A230058F20Rik, A230071A22Rik, A430108G06Rik, A530030E21Rik, A930001A20Rik, AA408213, Aass, Acsm1, Acsm3, Acta2, Actc1, Actg2, Actn2, Adgre4,
Adh7, Adipoq, Adrb3, AI120166, AI661384, Aldh3a1, Alox12, Amy1, Ankrd63, Aoc3, Aox3, Arhgef37, Asgr1, Atosa, Atp1a2, AU017263, AU042950, AY512938, B230334L07Rik, B430007K19RIK, B930012P20Rik, Bank1, BB144871, BB211804, Bbof1,
BC100530, Bex1, Bex2, Bex4, Bpifa1, Bpifb1, C030014L02, C230007H23Rik, C230085N15Rik, Ca3, Camp, Casq2, Cass4, Ccdc62, Cd300lg, Cd8b1, Cdh26, Cdk5rap1, Cfap65, Cfd, Chad, Chrdl1, Cidea, Cidec, Ckmt2,
Clca1, Clec12b, Cmya5, Cnn1, Cox6a2, Cox7a1, Cox8b, Cped1, Csf3r, Csrp3, Cst8, Cyp2a5, Cyp2d22, Cyp2e1, Cyp4f15, Cytl1, D130051D11Rik, D130062J21Rik, D13Ertd666e, D18ERTD232E, D230040A04Rik, D230044B12Rik, D430030G11Rik, D530037H12Rik, D5Ertd505e,
Dgat2, Dmrt2, Dusp1, Efhd1, Egr1, Emilin2, Eno3, Ephx2, Erln, F13a1, F5, Fabp1, Fabp4, Fgfbp1, Fibin, Fmo1, Fmo3, Fmo5, Fos, Foxc1, G0s2, Galnt15, Gm14743, Gm15666, GM19729,
Gm19980, Gm2897, Gm32819, Gm3373, Gm4274, Gm8369, Gp1ba, Gp5, Gsta3, Gzma, H2-Q10, Hamp, Heg1, Hoxa1, Hoxb5, Hpcal4, Hrc, Hspb6, Hspb7, Ifi213, Ifitm10, Ifitm6, Igfbp3, Igfbp6, Il12a,
Il1b, Itga2b, Kcnq1ot1, Kif26b, Klf11, Klra8, Ldb3, Lgr6, Lmod1, Lmod2, Lncpint, LOC100503057, LOC100503186, LOC100505088, LOC552911, LOC74457, Lrrc74b, Lrtm2, Lst1, Lypd2, Mapt, Mb, Mir100hg, Mirt1, Mmp9,
Ms4a4b, Ms4a4c, Ms4a6b, Muc5b, Mup4, Mup7, Mybpc3, Mybphl, Myh11, Myh6, Myl1, Myl4, Myl7, Myl9, Mylk3, Mylk4, Myom1, Myom2, Myoz2, Nemp2, Nfe2, Ngp, Nppa, Nr1d1, Nrn1,
Nuak1, Obp1a, Obscn, Ogn, Pcdha2, Pck1, Pdk4, Pgam2, Pigr, Plin4, Pln, Pon1, Ppbp, Ppl, Ppp1r1b, Prdm1, Prkg2, Rbmxl2, Reg3g, Retn, Rgs2, Ripor2, Ryr2, S100a8, S100a9,
S1pr5, Sbspon, Scgb3a1, Sell, Sft2d3, Sgcd, Slc28a2, Slc2a4, Slc47a1, Slc7a10, Slfn1, Slfn3, Slfn4, Sln, Smad6, Smim5, Smpx, Sphk1, Srl, Stfa2l1, Stk33, Sult1d1, Sybu, Tcap, Tff2,
Thrsp, Tmem181a, Tmem182, Tmem232, Tmem45b, Tnnc1, Tnni3, Tnnt2, Tnxb, Trem3, Treml4, Trim30b, Trim63, Ttc16, Ttn, Tubb1, Ucp1, Zbtb16, Zfand4, Zfp934, Zmat1

Gene list: bleomycin DB00290 mouse GSE25640 sample 3122
Study: GSE25640
